# CPC015 A549 24H-homosalate-10.0

Organism: Homo sapiens
Source: Enrichr library LINCS L1000 Chem Pert
Set type: genes differentially expressed after treatment with a drug or compound
Resource: https://clue.io/

Up-regulated or higher (54):
CCDC92, SASH3, CFLAR, ANXA11, STXBP1, APOE, LOXL1, CEP83, FYN, HSPA13, PSMB10, PSMA2, CCDC177, GBE1, COPZ1, CDK13, MRPS2, ZNF365, GNAI3, ERAP1, IL15, NRTN, ARL4A, CD40, CA3,
FBXO24, HFE, GOSR1, ENC1, C6orf62, NR1H2, EPHB2, ACKR4, ABCF2, ZNF83, ATP8B3, JAG1, TIPARP, KPNB1, ATP2A3, CARTPT, RPA2, TDRD3, DGCR6L, CASKIN2, KCNK7, CALU, RNF19B, ATN1, ELAVL2,
DICER1, CGGBP1, CACNA1I, AOX1

Down-regulated or lower (51):
COX7C, ACOX1, BABAM2, VCAN, ABCC8, AMBRA1, ARIH2, FTSJ1, ABCC6, ALDH18A1, SNCA, SQSTM1, CYP2J2, ADSL, PWP1, ARRB2, CPA2, NRG1, CALR, EIF3M, PPIB, YJU2, IRF5, PLXNA1, CHRNA5,
IL1B, STAT5B, NR2E3, PLD1, IDUA, ADAM10, CCNB1, GFI1B, DUSP3, SYNRG, PLPP1, FAM131B, GNPDA1, ADAMTS2, HSPG2, CLDN7, ATP6V1D, ARHGAP35, CDC23, KLHL35, IDS, TP53BP2, PTMA, CD40, ARMC9,
CA14
